Gene set: CRCGN015_MCF10A.WT.HP_24H:P19
Species: Homo sapiens
Database: Harmonizome dataset Carcinogenome Chemical Perturbation Carcinogenicity Signatures
Description: spironolactone 101.17 um perturbation at 24 h in MCF10A.WT.HP (Carcinogenome)
Set type: small molecule perturbation
Association: gene-small molecule perturbation associations by differential expression of gene following small molecule perturbation
Measurement: gene expression by L1000 assay

Increased expression (591):
TMEM50A, DNAJB2, FHL2, H2BC12, ADGRE5, CEMIP2, MSRA, LGMN, DUSP14, LRP10, CIAO3, AGR2, COL4A1, S100A4, FAT1, SYNGAP1, MLLT11, CNRIP1, TAF2, LSR, TMEM40, INPP4B, RAB11FIP2, DYNC1LI2, SRC,
SCRN1, RALA, HIVEP3, SIGLEC5, HECTD4, IKBKE, CHRNA2, TSC1, H2AC19, TMPRSS11D, ADO, SMAD3, CASP7, EPHA2, GPR87, FOXO4, RPP38, CDK19, IPPK, CEBPA, KRT16, BLCAP, ULBP2, YIPF1, PSG2,
SH2D2A, CTLA4, MBNL3, COL15A1, CYTH1, LAG3, FBXW7, SLC2A6, LYN, ZNF280A, NIPAL2, TMEM59, PSG6, NALF1, AMMECR1, LMF1, EYA4, PLEKHS1, TMEM165, ATP2C1, ATP9B, H2AC6, CALCOCO1, SMIM29, ZNF365,
DUSP4, GABARAPL2, NOL3, EXTL2, MCOLN1, ANTXR1, CNPY3, PPIC, SPOCK1, TRIT1, KLK2, CRTAM, PUM1, GLRX, SERTAD2, DMXL1, CYP11A1, ETNK1, LEMD3, GALNT15, RSRP1, ATP6V1D, GTF3C1, SLC67A2, IFNG,
TNFAIP1, RNF122, CXCR6, PLA2G15, PSG3, TBX21, DCAF13, ANKLE2, SPRING1, ADH7, TNFSF9, PTBP2, ANKRD10, CCDC92, PRKAA2, PSG4, GNA15, WDR11, CCDC186, SACM1L, STYK1, NCF2, WIF1, GJB5, ATP10D,
ZNF821, RAG1, CDKN2B, IER2, ULBP1, KLRC1, GCNT4, FLRT1, NIPSNAP3B, COL4A2, SPRR1A, PDE1C, EFNB1, GRN, CBLIF, CD55, CLTC, SSBP3, H2BC5, ATG16L1, SYT17, MVP, PIK3C3, IL1RN, SRP14,
BACH2, BCORL1, MARK3, TESC, PRH1-TAS2R14, CSAD, TUFT1, CYP4F12, CAVIN1, SP4, TMCC1, ACKR2, STX4, ZBTB44, AGPAT4, YBX3, ANKZF1, GSTT4, PDGFA, GHRH, MYL1, ATP4A, RBM19, FASLG, EPHB3,
TFF2, KRT36, PRDM2, IL22, GPR22, IL1B, ARHGEF4, GLI3, PDCD1LG2, BARX2, TNIP3, ZNF750, CDIPT, CGB8, PSG5, DHX32, ZC3H11B, FBXW10B, SPRR2B, TNF, SERPINB7, SLC39A2, NECAP2, ZNF37A, AHNAK,
CREB1, GOLGB1, CLIC4, ANKH, NAGK, KLRC4, TSPAN9, GABRA1, SCAF4, CLDN17, BIRC7, FNDC3B, EEF2, PPME1, VPS72, PTPRJ, IL5, TICAM1, ZNF432, TBC1D19, NFKBIE, TBX5, PBXIP1, EMC1, KRT6B,
KCNE2, H2BC4, ZNF536, CYSLTR2, KATNIP, H2BC11, ZDHHC17, LILRA4, PRKG2, TECPR2, BUB1B-PAK6, IL15RA, IGF1R, GZMA, LTA, OR12D3, VPS13B, DIO2, VGLL3, RTL8C, IRF6, ATP4B, ARHGAP17, EPB41L5, TBC1D3G,
PLCB3, NAA11, VNN2, GZMH, CD200, TP53AIP1, MED23, ALDH1A1, ARHGAP25, BRINP2, ASCC3, COL7A1, SAR1B, CNTNAP2, GSAP, DGKG, CPNE2, EMC3, FBN2, CD226, KRT24, PHKB, ATP8B4, GFRA4, SH3TC2,
UBXN2B, EIF4G3, CCDC7, PLAG1, JUP, TNFSF18, RNLS, PLEK2, IRGQ, SLC12A5, EBLN2, GML, SPRR1B, CHIT1, NKX3-1, CDON, MC5R, ARK2N, ZNF286A, RAG2, SMPX, MYBPC3, IL21, H2BC21, LIG4,
ADAM21, SBNO2, PSG7, LIMK2, ZIM2, TSGA10, VPS8, FAT2, NEUROD6, HDAC4, ZNF155, PTPN20, MACF1, SPRY4, RFPL3, TENM1, CACNG2, ITGAV, AHDC1, LILRA3, MCC, MSX2, HTR1F, GABARAPL1, ADTRP,
TAF7L, MYBPC1, HOXA11, PARVA, CCKBR, STMN4, KCTD11, SCN2A, GABRP, EMX2, POU3F4, GSDMB, TBX3, HES2, IKZF3, SH3GL3, TSPY2, MINDY1, NUP58, KIR3DL3, RNF39, MC2R, TNFRSF9, THUMPD1, CASZ1,
BSN, CHRNA1, EYA3, JMJD1C, LOC122526780, CLCA2, N4BP3, KYNU, ZFY, PRSS22, ADAMTS6, NKG7, SIRPB1, CLIP1, SYF2, KLRD1, EN2, PTMS, TGM4, TMPRSS11E, DRP2, ANXA8L1, KIR2DS2, PLAU, SIRT2,
DIPK2B, NCBP3, SOX15, GPR3, COL4A5, BSDC1, ABCC1, TGM1, BMP1, CEACAM4, PLBD1, IL1RAPL1, KRT31, WHRN, PEG10, SGTA, ECH1, CLCN6, GBX2, MAPK8, KRT12, CYP4F8, LMAN1L, SCGB1A1, GJB4,
PGLYRP4, PHEX, SMIM10L1, SSX3, LRRC8B, CSRP3, AP4E1, CATSPERB, FGF20, TNFRSF10D, SERPINB8, TXNL4B, ACAP2, HSPG2, PLS1, RAPGEF2, GCM1, VEGFC, LEP, PRAMEF10, TFAP2A, HEG1, DTX2, RPLP2, OR1G1,
CREB5, SOBP, GFOD1, S100A7, ZDHHC6, ANAPC2, MAP7, USP48, F5, ABTB2, SPTAN1, DPP6, KHDRBS2, MOGAT1, WNT10B, ANO1, MYDGF, IFNA21, KRT8, KLF8, ZNF571, LOC128966586, LNPEP, MYO7A, HCAR3,
ASIC2, TNFAIP8, CRCT1, DUSP6, LMX1B, ABHD4, ADPGK, TMEM222, MTUS2, CDADC1, TUBA4B, AOPEP, PIK3IP1, KDM6B, PADI1, TGM3, RBMXL2, ARHGEF38, PRAMEF12, DOCK5, ZXDB, HLA-DMA, VNN1, FSTL4, WNT11,
ATP6V0C, ZFHX3, EVPL, HSPA1A, H1-2, HSD3B1, KLRC3, OR7A5, TTC9, GJB3, MYL6, SEMA3C, ZNF407, H2BC9, CASP8, ALOXE3, NUAK1, MCPH1, ZNF585B, TP53I11, SERPINB4, OR1A1, HSD3B2, CSRP1, LRP6,
PLA2G2F, S100G, MTMR3, H2BC17, ATG4B, STX11, OMG, TET3, ATP8B3, GZMB, PKP3, TCP10L, ZNF778, XCL1, ZMPSTE24, CYP11B1, SHC3, KLHL18, RFPL2, FAM131B, KRT6A, BTG1, OPTN, ARHGEF18, ZBTB40,
MAB21L4, KRT3, LRRC37A3, RPL38, SIM2, ONECUT1, CLEC4E, TXNRD1, CACNA1S, SLCO1A2, RMND5A, DHRS7, CD244, PAPPA, HOXA5, HSD17B3, CD52, KSR1, ADRB2, PACC1, GFI1, GRIN2B, ING4, POLD4, ARHGEF12,
LIPF, SLC17A7, APOL1, NDST1, RAB3GAP1, TRIM16, AMIGO2, YOD1, IL18R1, ZC3H12A, LOC124906748, METTL3, NHLRC2, IL15, KRT38, GRM3, CLEC1A, RABEP2, TRIAP1, TM9SF3, ATG14, FAM246A, FGF4, TENT2, UBR2,
SMAD1, OTUD3, RLF, NBEAL2, CEACAM21, KLHL4, TGM5, TMSB15B, ITSN2, CCPG1, ATPAF2, TM2D1, NPPB, IL17F, TBXT, TSHZ2

Decreased expression (381):
CDC45, DDIT4, CRTAP, LBR, UBE2C, PCCB, PSMG1, KIFBP, CDK4, CD320, CDC20, CDT1, POLE2, NLRP4, MYBL2, FASTKD5, DCK, MCM3, PSRC1, MRPS16, HAT1, LSM2, SNX6, DONSON, TIMM9,
CHAF1B, ADISSP, GMPS, RFC2, CDK1, INTS3, NCAPH, TACC3, FANCI, RPA3, UBR7, SLC37A4, INSIG1, PGM1, CDC25B, EXO1, CHMP4B, IMPDH2, CDC6, PYCR1, TUBG1, EXOSC8, DSN1, CBR3, CDKN3,
SUV39H1, SSRP1, NCAPG2, DCLRE1B, PSMC3IP, PLK1, HADH, MCM5, CENPS-CORT, FKBP5, MTIF2, HACD3, MRPS18B, BLMH, FOXM1, SPC25, GINS4, DTL, POLD1, LDHD, TOP2A, AMZ2, TIMM10, HSPA8, RPL39L,
ACOD1, LAP3, HIRIP3, CIRBP, GINS2, MIS18A, LRIG1, EBNA1BP2, GINS1, OIP5, CCNF, POLA2, METRN, CETN3, CDCA8, BID, MRPS33, IARS2, MEPCE, SYBU, TIPIN, FEN1, STUB1, CCNA2, APEH,
ASF1B, DHFR, PIGP, MAD2L1, CENPM, TOMM20, ADSL, HAUS4, PIMREG, LSM5, HSPD1, CYCS, MRPS2, LIAS, GPM6B, MERTK, RNF167, PCBP1, THAP11, BDH1, DDB2, RECQL4, CLN6, TRIM24, AURKA,
ATP5F1D, BCAS2, RUVBL1, AXIN1, DHRS11, CDC7, RFC3, MCM6, GMPPB, CTNNAL1, OSGEPL1, HAUS3, ESD, EXOSC4, AHCY, KIF15, SORBS3, SLC25A5, DBNDD2, FIBP, BRCA1, PBK, SPAG5, NUP93, TSC22D3,
ACY1, EZH2, DTYMK, LAMTOR2, CHEK1, POLR2I, RFC4, MTHFD1, CCDC51, KIF4A, SLC43A1, DNMT1, CSE1L, ZWILCH, TOMM34, PARP1, TEX264, IPO4, ENTPD6, COQ6, OGDHL, VPS28, ADNP2, DLGAP5, GEMIN2,
INTS14, WDR76, KIFC1, HLTF, HJURP, VRK1, MDC1, ZBED8, TFDP1, MYG1, BACE2, CYREN, MTCH2, MCM4, MEA1, NDUFB2, FBXO5, MCM10, DSCC1, AURKB, RABEPK, COASY, SRMS, MCTS1, NEIL3,
DDX50, PAXIP1, TAC4, CTNND1, SMARCC1, SHCBP1, BPHL, GSTZ1, TRAP1, PLGRKT, PDE1A, AIMP2, RNF4, LRRC20, ERCC6L, C1QBP, TPX2, HNRNPF, EMC9, GTF2IRD1, MCUR1, ITGB1BP1, LSM4, USP13, MCM7,
TCEAL4, SKA1, TDP1, LBHD1, DDTL, SLC25A46, SDHB, NSD2, OARD1, NAE1, BIRC5, CUTC, GTSE1, OXA1L, PSMD6, TBCE, TRIP13, RTRAF, TTC19, CENPN, POLR3K, THYN1, ACTMAP, SLC2A4RG, MACROD1,
FXN, CENPI, TTC12, KIF14, ZNF322, RFXANK, TEAD4, CENPA, GTPBP6, EMD, TRMT2A, PUDP, NOP56, WARS2, POT1, PARP2, ARPC1A, CAMLG, HMMR, AIFM1, MRPL40, POLR2D, MAOA, RPL26L1, PHF10,
LIPT1, IFRD2, GEMIN6, DFFB, EDNRB, RFWD3, SAC3D1, MRPL39, SNUPN, GLRX2, TRAPPC4, SPCS1, SMC1A, CD302, ZDHHC4, SUCLG2, NT5M, GNPDA1, TLE1, TFPT, PER1, EPRS1, AP5S1, GPR183, ANKMY2,
DCTN4, TMEM176A, PCNA, EXOSC9, ORC3, KIF2C, MTHFD2, GTF2H5, ZNF83, RPL36AL, ERCC2, ATAD2, IMP4, CCT6A, RRM1, KIF20A, NPY1R, QARS1, SLBP, VEGFB, DTD1, RAMP3, HEBP1, GGT5, ADAT1,
RALY, G3BP1, MSH6, DLGAP3, TIMM23, ENTREP3, SSBP1, SCG2, EIF4ENIF1, VANGL1, TCEAL1, ZNF32, HSD17B8, CDC25C, LOC112694756, CDCA4, SLC39A4, LYSET, MSH2, CCT4, WDHD1, RTL10, COQ2, PIR, UQCRC1,
CHEK2, AHCTF1, SNRPE, HAX1, NAP1L3, CHMP6, SLC25A10, MSH5, CCDC15, TTK, DMAC2L, BOLA1, NUBPL, TKT, LETMD1, MRPL3, POLA1, GMIP, THBD, UFD1, LSM8, CDCA3, GGCT, POM121C, RBBP8,
TCFL5, TP53RK, RDH14, DNA2, TAF9B, SLC43A3
